LJP005 MCF10A 24H-geldanamycin-0.37
Homo sapiens, Enrichr library LINCS L1000 Chem Pert

Set type: genes differentially expressed after treatment with a drug or compound
Resource: https://clue.io/

Up-regulated or higher (205):
A2M, ABHD4, ACKR3, ACSF2, ADAM28, ADGRG1, AGR2, AKR1C1, AKR1C2, APOD, AQP1, AQP3, ATP6AP1, ATP9A, BNIP3L, BSG, BTG2, C1orf54, C1S, CA12, CALCOCO1, CBLB, CCN5, CCPG1, CDIPT,
CDK19, CEBPA, CFB, CFD, CLEC3B, CLIC5, CLU, COL1A1, COL1A2, COL21A1, COL2A1, CPA3, CRYAB, CST3, CYFIP2, DAG1, DCN, DEFB1, DHRS3, DHX40, DLG5, DST, EFNA1, EGFL6, ENTPD1,
EPAS1, ERBB2, ERBB3, F13A1, FBLN1, FBLN2, FCGBP, FOLR1, FOXO4, GABARAP, GABARAPL1, GALC, GATA3, GBP2, GDF15, GDPD5, GLUL, GOLGB1, GPATCH8, GPC3, GPNMB, GPX3, GRN, GSE1, GSN,
H2BC12, HBB, HBP1, HEY1, HLA-DQA1, HLA-E, HOXA5, HOXB2, HPGD, HSPB8, IDS, IFI6, IFITM1, IGF1R, IGFBP3, IGFBP5, IL2RB, ISYNA1, ITGA7, ITIH5, JAM3, KCNJ2, KDM3A, KDM5B, KIF2C,
KLHL24, KRT19, KRT8, LAMB2, LITAF, LOC100272216, LRRC1, LTBP1, LTBP3, LXN, MAF, MAGEA3, MATN2, MEIS2, MFAP5, MXRA5, NCOA1, NFE2L1, NPIPB3, NR3C1, NRCAM, NUCB2, NUPR1, OLFML2A, OPTN,
ORAI3, OS9, P4HTM, PAMR1, PBX1, PBXIP1, PDCD4, PDGFD, PDLIM1, PHF21A, PIK3IP1, PIK3R3, PLCB1, PLPP1, PLPP3, PLXNB2, PNRC1, PROS1, PRSS23, PSAP, PTGDS, PTN, QPRT, RARRES1, RASGRP1,
RCN1, RETREG1, RGS5, RPS27L, S100A4, S100P, SAT1, SCPEP1, SDCBP, SELENBP1, SELENOP, SEMA3B, SEMA3C, SERPINB3, SERPINB4, SERPINF1, SIK1, SKAP2, SLC11A2, SLC26A3, SLC2A3, SLC7A7, SMA4, SMAD3, SOD2,
SORBS1, SQSTM1, ST6GALNAC2, STC1, SULF1, SULT1A1, SYNE2, SYNM, SYNPO, TENT5A, TNFSF10, TPBG, TPP1, TSC22D3, TSKU, TUBA1A, TXNIP, UBE2H, UCP2, VAV3, VWA5A, WDTC1, WIPI1, WNK1, XIST,
YPEL5, ZNF264, ZNF586, ZNF91, ZSCAN18

Down-regulated or lower (127):
ABCE1, ADRB2, ARHGDIB, BDH1, BOP1, BYSL, C1QBP, CALD1, CCN1, CCNA2, CCNF, CDC25A, CDC6, CDK4, CTPS1, CYP27B1, DBF4, DDX21, DKC1, DKK1, DONSON, DPH2, DTL, DUSP4, DUSP6,
EIF4EBP1, EMG1, EMP1, EREG, EXOSC2, EZH2, F3, FABP5, FAM216A, FEN1, FGFBP1, FOSL1, GAL, GALNT3, GART, GINS2, GRPEL1, HMGA2, HNRNPAB, HOPX, HPRT1, ID2, IER3, IFRD2, INHBA,
JPT1, KIF20A, KRT6B, LBR, LMNB1, LMNB2, LRP8, MAK16, MCL1, MCM10, MCM4, MCM5, MCM6, MPHOSPH6, MRTO4, MYBL2, MYC, NAV3, NME1, NOC3L, NOLC1, NOP16, NOP56, NPM3, NXT1,
ODC1, PA2G4, PAICS, PAK1IP1, PARP2, PDSS1, PFAS, PFKP, PHLDA1, PHLDA2, PLK1, PNP, POLE2, POLR1G, POLR3G, PPAT, PRPS1, PRSS3, PSMG1, PSPH, PUS7, RANBP1, RFC2, RIOX2, RRS1,
RUVBL1, RXYLT1, SACS, SEH1L, SERPINB2, SERPINE1, SERPINE2, SIGMAR1, SLC20A1, SLC25A32, SLC43A3, SNAI2, SRM, SRSF7, THBS1, TIPIN, TM4SF1, TMEM158, TUBB6, UAP1, UCHL5, UPP1, VRK1, VSNL1, WDR43,
WNT5A, WSB2
